Ponalrestat
Homo sapiens, Enrichr library LINCS L1000 Chem Pert Consensus Sigs

Set type: genes differentially expressed after treatment with a drug or compound
Resource: https://maayanlab.cloud/sigcom-lincs/#/Download

Up-regulated or higher (248):
ABCC4, ADIRF, AGT, AGTR1, AKAP12, AKAP8, AMACR, ANXA3, APMAP, ARAP2, ARG1, ARHGAP29, ARHGDIB, AZU1, B4GALT5, BAG1, BARD1, BASP1, BBX, BIN1, BIN2, BNC2, BPI, BSG, BST2,
C1QTNF3, C2, C2CD5, CA2, CAMP, CASP1, CASP7, CAST, CCL19, CCL4, CCL5, CCR5, CD2, CD27, CD3D, CD8A, CD8B, CDC25A, CDK1, CDK14, CEACAM8, CFB, CILP, CKS2, CLC,
CLEC2B, CLU, COL4A5, CRISP3, CRNKL1, CST7, CTSG, CTSW, CX3CR1, CXCL12, CXCL13, CXCL14, CXCL9, CYBB, CYFIP2, CYP4F3, CYTL1, DCXR, DDX39A, DDX60, DEFA4, DENND2D, DUSP1, DYSF, ECI2,
EEF1E1, EIF1AX, ENO3, EPHB2, ERAP1, EVI2A, FBXL5, FCN1, FLNC, FMO1, FNBP1L, FRS2, FRZB, FYB1, G3BP1, GALNT11, GALNT7, GAMT, GBA3, GBP1, GGH, GIMAP4, GINS2, GNG11, GOLGA8H,
GOLM1, GPR65, GPRC5C, GPX1, GTPBP8, GUSB, GZMA, GZMB, GZMH, GZMK, HAVCR1, HPN, HSPA1A, HSPB8, HTATIP2, IFI16, IFI27, IFRD2, IGF2BP3, IGFLR1, IKZF1, IL2RB, IL2RG, IL32, ITGA2B,
ITGAL, ITIH1, ITK, JMJD6, KCNE4, KCTD12, KLF9, KLRK1, KRR1, LCN2, LCP2, LGALS8, LIMA1, LTB, LTF, LYPD1, LYRM4, MBP, MFAP2, MGAM, MMP8, MMP9, MYBPC1, MYLIP, NAT1,
NCAPG, NDUFB7, NETO2, NFATC3, NIT2, NKG7, NNMT, NR2F2, NR4A2, NXF3, ODC1, ORM1, PCLAF, PCSK6, PCTP, PDE4D, PDZK1, PFKFB3, PIN1, PIP, PLA2G2A, PLAAT4, PLEK, POGLUT2, PRB3,
PRDX2, PRF1, PRG2, PRKACB, PRPS1, PRUNE2, PSMB8, PSMB9, PTGER4, PTPRCAP, PTPRN2, PUDP, QDPR, RAC2, RARRES2, RASGRP1, RCAN2, RCN2, RESF1, RHOB, RNASE2, RNASE3, RNF167, RPA3, RPIA,
RRAS2, RRM2, S100A12, SAMSN1, SEL1L3, SEMA6A, SERPINI1, SGK1, SKP1, SLAMF7, SLC37A4, SLC3A1, SLN, SMC1A, SNRPG, SNU13, SPAG5, SRGN, STK10, STK32B, STOM, SYNE1, TARP, TCN1, TDO2,
TFF1, TFPI2, THBS4, TLR4, TMEM106C, TMEM176B, TNNT1, TSPAN1, TSPAN13, TSPAN5, TTC38, TXNDC9, TYROBP, UBE3B, VCAM1, VNN1, VNN2, WEE1, WT1, XCL1, ZBTB38, ZNF175, ZWINT

Down-regulated or lower (247):
A2M, AACS, ACTA2, ADORA2B, AKR1C3, AMIGO2, ANO1, APBB2, APOD, AREG, ARHGAP32, ASCL1, ASPH, ATP1B3, ATP6AP1, AZIN1, BCAT1, BCR, BHLHE41, BID, CD200, CD55, CDK2AP1, CEACAM5, CEBPB,
CFD, CHGA, CHGB, CHST7, CLIC4, CLTB, CNN1, COCH, COX7A1, CPM, CRIP1, CRIP2, CRYBG1, CSRP1, CSTB, CTNNB1, CTSZ, CX3CL1, CXCL5, CYP51A1, DBI, DBN1, DDX21, DDX3Y, DEPP1,
DEPTOR, DHCR7, DLST, DNAJB6, DPYSL2, DPYSL3, DRAM1, DSTN, DUOX2, E2F2, EIF1AY, EMP2, EPHX1, EPN2, EPS8, ETV5, EYA2, FADS1, FADS2, FBP1, FDX1, FMO2, FOXG1, G6PD, GAB2,
GABRP, GAS6, GNA11, GNAS, GOLT1B, GPC4, GPM6B, GREM1, HEBP2, HGF, HIRA, HK1, HPGD, HSD3B2, IARS2, ID1, IDH1, IGFBP5, INAVA, INSIG1, INSR, IPO13, IRAK1, ITGB4, KANK1,
KCNN2, KCNN4, KDM5D, KLK10, KRT14, KRT23, KRT5, KRT6B, KYNU, LAD1, LEF1, LGR5, LMO3, LMOD1, LPIN1, LRP12, MAGED1, MATN2, MCF2L, MFGE8, MFSD6, MGP, MKNK1, MMP12, MMP7,
MPPED2, MSMO1, MSX1, MT1G, MT1M, MT1X, MYH11, NCF2, NMU, NOTCH3, NPTX2, NQO1, NSDHL, NSG1, NT5DC2, NT5E, OLFM4, OPN3, OXTR, PALLD, PAPSS1, PDZRN3, PERP, PHKA1, PI3,
PIEZO1, PITX1, PLCB1, PLCB4, PLIN3, PLPP3, PLSCR3, PLXND1, POR, PPL, PPP2R5E, PRAME, PRKCA, PROM1, PRR7, PRSS3, PSCA, PTPRO, PTX3, RAB25, RAPGEF4, RARRES1, RBMS1, RCAN1, RFNG,
RHBDF1, RIMS3, RNF128, ROBO1, RPS4Y1, RPS6KA2, RTN4, S100A7, S100A8, SCD, SCNN1A, SDC3, SEMA3C, SEMA5A, SERINC5, SERPINA5, SERPINB5, SFRP1, SLC23A2, SLC24A3, SLC27A6, SLC38A2, SLC47A1, SLC6A14, SLCO2A1,
SMAD7, SNTB1, SOX11, SPRR1B, SPRY4, SPTBN1, SQLE, SRC, SRPX, SSPN, ST14, ST18, STC1, STK38L, STON1, SULF1, TBC1D9B, TBX3, TGFBR3, THEM6, TIAM1, TIMP1, TIMP3, TLE2, TM4SF1,
TMEM204, TNFAIP2, TNFRSF21, TNS3, TPM2, TRAF3IP2, TRIB2, TRIM16, TRIM29, TRPS1, TSPAN8, TUBA1A, TYRP1, UBR5, USP6NL, VIM, VLDLR, VPS28, WFDC1, XYLT1, YBX1, ZFP36L2
